Gene set: Characterization Parental Rociletinib-Resistant H1975 GSE74866 1
Species: Homo sapiens
Database: Enrichr library RNAseq Automatic GEO Signatures Human
Study: GSE74866
Set type: genes differentially expressed between conditions of a GEO RNA-seq study

Up-regulated or higher (250):
CYP26B1, CXCL6, AIM2, FOXQ1, VSIG10, EPHA1, SYT16, DHRS9, GJB3, PPP2R5C, ZNF114, CBLC, FBXO32, ERBB3, RBBP8NL, STK32A, PLEKHA7, GRHL2, TMPRSS11E, ITGB6, EVI2B, MLPH, KPNA7, STRIP2, PRKCH,
CKB, CD74, TBC1D8, CT45A8, SERPINA5, MCTP2, ZNF92, DUSP6, SLC16A14, SLC16A5, STYK1, RAB27B, IFT43, ANKRD22, MYH16, PAFAH1B3, G0S2, CDH1, QPRT, CLDN7, SCN9A, FOXJ1, IGFBP2, HAS2, SLCO2A1,
RAB7B, RAB25, TSPAN13, DMRT2, ID2, PPP4R3A, OCLN, PHLDA1, TNS4, KCNMB4, NDUFB1, MREG, RTL9, B3GALT5, TMEM154, IVL, CEP128, DTX4, RALB, IFI27L2, RAB15, KRT16P2, PSD4, PHLDA3, EEPD1,
ITGA6, CMPK2, MFAP2, NPAS2, SACK1F, SERPINB2, SPOCK1, UGT8, HHIPL2, KDF1, CD24, CTAGE8, PROM2, FER1L4, LAMC2, EVA1A, LRRC8C, MCTP1, MCF2L, SOX21, RIPK2, IFI44, PLXNA4, SPINT1, MALL,
TGFA, MAP7, VGF, EHD3, MEGF8, NRP2, IFI27, AGR2, SPARC, ELMO3, SMIM3, PRSS8, CDC50B, MARVELD3, AJ239321.3, CFAP20DC, GOLGA5, SH3BP1, CHST15, PITPNC1, LAMA3, IGFBP6, CDKL2, LCP1, BSPRY,
DUSP5, ERF, STEAP1B, EPCAM, DAPP1, TM4SF19, NPTX2, EML1, OPN3, MAPK13, ERP27, SLC22A3, SEMA3C, GPATCH2L, PXDN, ANGPTL4, CCBE1, RTL1, GTF2H2C_2, CTD-2550O8.5, MMP1, RP11-512M8.5, WDR20, CIC, KIF5A,
OASL, CFAP251, GPR87, FHL2, RIPK4, TRPV2, PCDHA6, CPSF2, S1PR3, ST6GALNAC5, FKBP1B, SYK, GMCL2, SP140, MMP10, BHLHE40, OVOL2, ADGRF4, C6orf141, TCN1, RASA3, GABRE, NTN4, WNT9A, S100A14,
RNASE1, ITGB2, PREX1, SDR16C5, BNIP3P4, SPRR1B, TMC5, LAYN, DIO3, KRTCAP3, ARHGEF35, HOOK1, ESRP1, CTAGE4, CHST6, EPN3, FNDC4, CCK, KHDRBS3, JCAD, ADA, ENTPD3, ARID3A, CCN5, TMEM255B,
TYMP, AREG, MAL2, CD79A, SERPINB5, ANKRD33, THSD7A, TBC1D30, SOD3, ATP5MJ, CCDC71L, ARHGAP8, ACHE, KANK1, ATP2A3, PCDH1, C1orf116, FOXA2, SEC14L2, SELL, PTGES, ST14, SLC35F3, SACK1A, PPP1R14C,
NECTIN4, RGCC, PLEK2, RSAD2, SERPINA1, TCF7, MYEOV, IL33R, PRSS22, UNC5A, GPAT3, SERINC5, DGKA, LY6K, HMOX1, CNFN, RAPGEF5, SOX2, LAD1, JPH1, SERPINB7, H1-0, KYNU, AP1M2, SLC16A2

Down-regulated or lower (250):
AC125232.1, ACTA2, AGPAT3, AJUBA, AKT2, AKT3, AL589743.1, AMER1, ANK2, ANKRD1, ANKRD19P, ANTXR1, ARHGEF1, ARHGEF17, ASNS, AXL, BACH2, BCL2, BDH1, C4A, C4B, CABLES1, CARD10, CASZ1, CAVIN2,
CCDC97, CCDC9B, CD276, CD99L2, CDH5, CDKN2C, CGNL1, CITED2, CIZ1, CLCN4, CLIC3, CLU, CNN1, COL12A1, COL8A1, CPA3, CSK, CSPG4, CTIF, CUL7, CYP4F62P, CYP4X1, DCP1B, DEDD2, DEF8,
DIO2, DIS3L, DMAC2, DUSP8, DUXAP9, DYSF, EDEM2, EDN1, EGLN2, EID2, EID2B, ENPP4, EPB41, ETV4, ETV5, FADS3, FAM117A, FBXO25, FCGRT, FHL1, FLNC, FNBP1, FOXC1, FYN, GALNT8,
GGT5, GLRB, GOLGA2P10, GOLGA2P7, GPC4, GPR176, GPRC5A, GPT2, GSK3A, GSTM3, GSTM4, HCN2, HDDC3, HERC2, HERC2P3, HEXA, HNRNPUL1, HS6ST2, HSPG2, HUWE1, IFT46, IGF1R, IL32, ITGA11, IVD,
JPH2, KCNH1, KDM6A, KIZ, KMT2B, KRABD3, KRT17, KRT17P1, KRT17P2, LIMS2, LOXL1, LRIG1, LRP3, LRRC4C, LRRC9, LSM14A, LSP1, MAFF, MAN1B1, MAP2K5, MAPK8IP1, MBTPS1, MED29, MEOX1, MKX,
MLLT1, MMP24, MMP24OS, MN1, MORF4L1, MSRB3, MTHFSD, MXD4, MYH14, MYL9, NEURL1, NLRX1, NNMT, NOG, NR2F2, NUAK1, NUMBL, OCRL, PAF1, PALLD, PALMD, PBX1, PCGF5, PDGFRB, PEPD,
PGBD1, PHGDH, PKIG, PKN1, PLAAT3, PLD3, PLEKHB1, PLEKHO2, PLIN4, PLXND1, PNPLA2, PPM1L, PSAT1, PTCH1, PTGFRN, PTPN9, PTPRG, PXDC1, PYGO1, RAB11FIP1, RAB9B, RABAC1, RCN2, RFX5, RFX7,
RNF43, RPAP1, RPS16, RPS19, RPS6KA2, RSAD1, RXRB, SAMD4B, SCAMP5, SCARF2, SCML1, SDC3, SHKBP1, SIN3A, SIN3B, SIRT2, SKIC2, SLC1A3, SLC38A4, SLC41A3, SLC7A5, SMOC1, SMPD1, SNUPN, SNX33,
SOX12, SPEG, SPTAN1, SRC, ST3GAL3, STC2, STK38, SULT1E1, SUPT5H, TBC1D25, TBL1X, TEAD3, TGIF2, TLCD4, TLE4, TLN2, TM2D3, TNFRSF19, TP53BP1, TPM1, TPRG1L, TRAF1, TRAM2, TSLIG3B, TSPOAP1,
TUBGCP5, TULP3, UGCG, ULK1, UNC45A, VPS18, VPS39, WFS1, WNT5A, ZBTB18, ZKSCAN8, ZMYM3, ZNF106, ZNF22, ZNF526, ZNF529, ZNF574, ZNF592, ZNF607, ZNF609, ZNF629, ZNF850, ZNF875, ZSCAN26, ZSWIM4
